Gene list: A549 SRT3025 HCL 100NM 24H
Species: Homo sapiens
Database: Enrichr library Sciplex Drug Perturbation Signatures 2025
Set type: genes differentially expressed after treatment with a drug or compound
Resource: https://jaspar.elixir.no/

Up-regulated or higher (500):
ABCC1, ABLIM1, ACACA, ACO1, ACTN4, AFAP1, AGFG1, AGPS, AHCTF1, AHNAK2, AKAP10, AKAP13, AKR1C1, AKR1C2, AKR1C3, AKT3, ALDH1A1, ALDH3A1, AMIGO2, ANAPC7, ANKRD11, ANKRD28, ANKRD33B, ANP32A, ANXA1,
ANXA2, AOPEP, AP2M1, AP2S1, AP3M2, AREG, ARHGAP17, ARHGEF12, ARID1B, ARID4B, ARL5A, ARMH3, ARPC4-TTLL3, ARTN, ASAP1, ASAP2, ASPH, ASPM, ASXL2, ATG7, ATG9A, ATL3, ATP1B3, ATP2A2, ATP5MC1,
ATP6V0E1, ATRAID, B4GALT1, BASP1, BBX, BLTP2, BRCA1, BRD10, BRWD1, BSG, BTRC, CA12, CALR, CAMK1D, CAMKK1, CAPN2, CAPZB, CARMIL1, CAVIN1, CCAR1, CCDC85B, CCND1, CCND3, CCNT1, CD151,
CD81, CDC27, CEMIP, CENATAC, CENPB, CENPE, CENPF, CENPI, CEP170, CFAP44, CHFR, CHRNA5, CLASP1, CLCF1, CLN6, CLOCK, CLU, CNIH1, CNKSR3, CNNM2, COA1, COASY, COMMD10, COX6A1, COX7A2,
COX8A, CPLX2, CPNE8, CPT1A, CRADD, CREB1, CRIM1, CSNK1G2, CSTPP1, CUL2, CYB5B, CYB5D2, CYRIB, DCAF5, DCBLD2, DCDC2, DDOST, DDRGK1, DDX24, DDX27, DENND5A, DERA, DIAPH1, DIPK1A, DIS3L2,
DKK1, DLG1, DMWD, DNAJC22, DNM1, DOCK10, DOCK3, DOCK4, DOCK5, DPP8, DST, DSTN, DTL, ECHDC2, EGLN1, EIF3I, EIF4B, ELMO1, ELOF1, ENC1, ENO1, EPC1, EPHA2, ERC2, ESYT1,
ETFA, EVA1C, EVPL, EXT1, FADS2, FAM149B1, FAM219A, FANCI, FBXO16, FBXO17, FBXO28, FBXW11, FLAD1, FLYWCH1, FNBP1, FNBP1L, FNBP4, FOXRED2, FTL, FUBP3, GAB2, GALC, GALNT1, GALNT10, GAPDH,
GATAD2B, GCLC, GIGYF2, GIT2, GLB1, GMPS, GOLM2, GPBP1, GPR107, GPX2, GRAMD1B, GSPT1, GTF2I, GTF3C2, H4C3, HACD3, HECTD1, HECW1, HELLS, HEXB, HEXIM1, HM13, HMGCR, HMOX1, HNRNPC,
HNRNPR, HSCB, HSP90AA1, HSP90B1, HSPA4, IFT81, INTS10, INVS, IRS2, ITFG1, KARS1, KCMF1, KCTD3, KDM3B, KIF14, KIF18B, KIF20B, KIF23, KIF3C, KMT2C, KPNB1, KRT18, KRT7, KRT8, KRT81,
KTN1, LAMP1, LARP1B, LCORL, LDHB, LDLR, LLGL2, LMNA, LPCAT3, LRP10, LRP6, LRRFIP1, MACF1, MAGT1, MAP3K21, MAP7, MARCHF7, MBNL3, MCCC1, MCMBP, MDN1, MED13L, MED14, MEGF8, MEIS2,
METTL8, MGST3, MINK1, MIS18BP1, MLKL, MLLT10, MPG, MPHOSPH9, MRPS25, MRPS27, MSANTD2, MTCL2, MTHFD1, MUC5AC, MUSK, MVP, MYADM, MYO10, NCAPD2, NCBP1, NCOR2, NDFIP1, NDUFA1, NEMF, NFIB,
NHSL1, NLN, NOP2, NOP58, NOTCH3, NQO1, NQO2, NR2C2, NSD3, NTS, NUCKS1, NUDC, NUDT19, NUFIP2, NUP205, NUP42, NUP98, OAZ1, ORAI2, OSBP, OSBPL10, OTUD5, P3H4, PACSIN2, PALS1,
PCDH9, PCNT, PCYT1A, PDE10A, PDE4B, PDE7B, PDGFD, PDIA6, PDLIM5, PDPR, PDS5A, PHF14, PHGDH, PIGL, PIR, PITX1, PKM, PLCE1, PLEKHA5, PLEKHA7, PMS2, POLR1A, PON2, PPA2, PPIB,
PPP1R12C, PPP2R5E, PRKCSH, PRKDC, PRMT3, PRRC2B, PRSS23, PSMB7, PSMF1, PTGR1, PTK2, PTPRM, PUM2, PUM3, PYGB, R3HCC1L, RAB10, RAB2A, RAD23A, RASA2, RBBP6, RBBP7, RBL1, RDX, RFC2,
RFWD3, RHEB, RNASE12, RNF220, RNF24, RNF43, RPL11, RPL18, RPL23A, RPL28, RPL31, RPL38, RPL5, RPLP1, RPN1, RPS12, RPS16, RPS17, RPS2, RPS21, RPS27, RPS3, RPS6KA3, RPS9, RSL24D1,
RUVBL1, S100A10, S100A4, S100A6, SAMD4B, SBF2, SCAP, SCARB1, SCARB2, SCD, SCFD2, SCLT1, SELENOI, SEMA4B, SENP6, SERINC1, SET, SETBP1, SETD5, SF3B3, SFT2D2, SH3PXD2B, SHQ1, SKAP2, SLC11A2,
SLC15A4, SLC35B4, SLC38A1, SLC38A10, SLC39A11, SLC44A1, SLC4A7, SLC7A5, SLTM, SMAD3, SMARCC1, SMG7, SMYD4, SNRPA, SNTB2, SOS1, SPDEF, SPG7, SPINT2, SPPL3, SPSB1, SQSTM1, SRBD1, SREBF1, SS18L2,
SSH2, SSNA1, STAT3, STIL, STIP1, STK24, STN1, SUMO2, SUPT20H, SYNRG, TACC1, TAF1, TANGO6, TBX18, TESC, TFAP4, TFCP2, THADA, TJP1, TKT, TM4SF1, TNKS2, TNPO2, TNS3, TOB1,
TRAM1, TRAP1, TRIM16, TRIM33, TRNT1, TSC2, TSC22D1, TSPAN3, TTC19, TTLL10, TUT4, TXNRD1, UBB, UBE2R2, UBE3C, UBE4A, UBL4A, UBP1, UIMC1, ULK4, UPF2, UQCRFS1, URB1, UROS, USO1,
UTP20, UTRN, VDAC2, VKORC1L1, VPS13D, VPS45, WASF2, WDHD1, WDR76, WWTR1, XPO4, XPO6, YARS1, YIF1B, YIPF4, YWHAG, ZBTB35, ZFP64, ZMIZ1, ZMYND8, ZNF280C, ZNF367, ZNF430, ZNF461, ZNF566

Down-regulated or lower (499):
ABCC3 ACBD3 ACSL3 ACTR2 ADCY9 ADGRE5 ADGRG6 AFTPH AGAP1 AHI1 AKAP9 AKR1B10 ALCAM ALDH3A2 ANAPC5 ANK3 ANKIB1 ANKRD10 ANKRD13D ANKRD17 ANXA4 AP2B1 APBB2 AQR ARF4
ARHGAP42 ARHGAP5 ARHGEF28 ARID1A ARIH1 ARL4C ARL8B ASH1L ASXL1 ATL2 ATN1 ATP1A4 ATP1B1 ATP2B1 ATP2C1 ATP9A ATXN1 AVL9 BAIAP2L1 BCAS3 BCL2L1 BCLAF1 BIRC6 BMPR1A BMPR1B
BMPR2 BTAF1 C5 CACNA1D CACNA2D1 CALCOCO2 CALU CAPRIN1 CASK CASP8AP2 CBR4 CBX5 CCDC88A CCDC91 CCNYL1 CDC14A CDC42BPA CDK13 CDK17 CDK5RAP2 CELF1 CEMIP2 CEP120 CHCHD2 CHD8
CLASRP CLCN3 CLEC16A CLINT1 CLIP1 CMC1 CMIP CMTM8 CNTN1 CNTNAP3B COG5 COL26A1 COL4A5 COP1 CP CPSF3 CRY1 CSGALNACT1 CSNK1A1 CSNK1D CTNNA1 CUX1 DAPK1 DDB1 DDX52
DDX56 DENND4C DENND5B DGKD DHX15 DHX32 DICER1 DIP2C DNAAF9 DNM2 DOCK1 DSCAML1 DYRK1A EDF1 EFNA5 EGFR EHBP1 EHMT1 EIF2A EIF3A EIF5B EML4 EPAS1 EPB41 EPB41L5
EPC2 ERLEC1 ESF1 ETF1 ETV6 EXOC6 EXOC6B EYA4 FAF1 FAM107B FAM168A FAM174B FANCC FBXL20 FBXW8 FCGBP FGD6 FGL1 FLNA FN1 FNDC3A FNDC3B FOXJ3 FOXK2 FRMD5
FRS2 FTH1 FUT8 GALM GANAB GBE1 GDA GEN1 GFPT1 GLG1 GLS2 GNAQ GNG12 GPATCH2L GPATCH8 GPC1 GPC6 GPCPD1 GPR39 GPRC5A GSE1 GSR HACD2 HADHA HARS1
HDAC8 HDLBP HELZ HERC2 HERC4 HKDC1 HNRNPU HOMER2 ICE1 ICE2 IDE IGF1R IGF2BP3 IGFBP3 IGSF11 IL15 IQGAP1 IQGAP2 IST1 ITFG2 ITGA2 ITGB1 ITGB5 ITM2C ITPR2
KANK2 KANSL3 KATNBL1 KATNIP KDELR1 KHSRP KIF16B KIF21A KLF6 KLF7 KLHDC4 KLHL5 KMT2A KMT2E KPNA6 KYNU LAMA5 LAPTM4A LARGE1 LATS2 LGALS12 LIMS1 LIN52 LMAN2 LMTK2
LOC112694756 LONP2 LPGAT1 LRCH3 LRMDA LRPPRC LRRFIP2 LUC7L3 MAGI3 MAML2 MAP1B MAP3K20 MAP4K4 MAPK1 MAST4 MAVS MED13 METTL6 MGLL MKLN1 MLH3 MLPH MORC4 MOSMO MPRIP
MRPL24 MRTFA MSI2 MTA3 MTUS1 MYLK MYO18A MYO19 MYO1E MYO5A N4BP2L2 NAP1L1 NCKAP5 NCOA1 NECTIN3 NEO1 NFAT5 NFATC2IP NFE2L1 NFIA NFX1 NHP2 NIPBL NOL11 NOSTRIN
NPRL3 NR6A1 NRCAM NRG1 NRIP1 NSD2 NTN4 NUMB ODR4 OLA1 OPHN1 OSBPL8 OSGIN2 PAFAH1B1 PAN3 PAPPA PARG PATJ PAWR PCDHB16 PCNP PDCD5 PDE4D PDE8A PDZD8
PER2 PGM2L1 PHACTR4 PHF21A PHKB PHLPP1 PIK3C2A PIK3CB PLCB1 PLEC PLEKHA6 PLEKHH2 PLOD2 PMEPA1 PMM2 PNPT1 POLD3 POU2F1 PPM1H PPP1R9A PPP3CA PPP4R3A PRC1 PRKAR2A PRKCA
PRPF8 PRRC2C PSMD1 PTAR1 PTPN2 PTPRF PTPRG PTPRK PUM1 R3HDM1 RAB11FIP1 RAB11FIP3 RAB14 RAB1A RAB31 RAB7A RABAC1 RABGAP1 RAD23B RAI14 RASAL2 RASEF RBFOX2 RBM33 RBM39
RBPMS RETREG3 REV3L RHPN2 RICTOR RNF115 RNF130 RNF149 RNF19A RNF20 RNF213 ROBO1 ROCK2 RORA RPL14 RPL32 RPL7A RPRD2 RPS14 RPS15 RPS19 RPS7 RRBP1 SACS SBNO1
SCN8A SCN9A SEC11A SECISBP2L SEMA3C SENP5 SEPTIN7 SF3B2 SFMBT1 SHANK2 SHLD1 SHTN1 SIPA1L3 SLC1A5 SLC22A3 SLC23A1 SLC33A1 SLC35D4 SLC38A2 SLC7A11 SLIT3 SMAD2 SMC6 SMYD3 SNRNP70
SNX4 SPAG1 SPIDR SPPL2A SRGAP1 SRPK2 STARD13 STARD7 STAU2 STK35 STK38 STX5 STXBP5 SUCLG2 SUMF1 SUZ12 SYNE2 TACC2 TAOK1 TAOK3 TBC1D8 TBCE TBCK TBL1XR1 TCF25
TCOF1 TCTN3 TENT4A TFG TGOLN2 THSD4 THSD7A TIMELESS TLE5 TLK1 TLK2 TLN1 TM7SF3 TM9SF4 TMC5 TMED3 TMEM117 TMEM131 TMEM181 TMOD3 TMPRSS4 TMTC2 TNPO3 TNRC6A TNRC6B
TOP2B TOPBP1 TP63 TPD52 TPR TPST1 TRAPPC9 TRIM4 TRIP4 TRPM7 TTC21B TTL TUBB4B TXNDC11 TYK2 UBASH3B UBE2E1 UBE2E2 UBE2K UBR4 UBR5 UBTD2 UBTF URI1 USP33
USP34 USP36 USP48 USP8 USP9X UVRAG VEZT VPS13A VPS41 VPS53 WAC WDR59 WNK1 WWOX XRCC5 ZBTB20 ZBTB4 ZCCHC7 ZKSCAN1 ZMYM4 ZNF496 ZNF609 ZNF638 ZSWIM6
